Organism: Rattus norvegicus
Source: Enrichr library DrugMatrix
Set type: genes differentially expressed in rat or human cells and tissues after a compound
Resource: https://ntp.niehs.nih.gov/drugmatrix/

Up-regulated or higher (283):
A2m, Abcb11, Abhd14b, Acaa2, Acly, Acyp1, Adnp, Agxt2, Aif1, Akr1a1, Akr7a3, Alad, Amacr, Aox1, Apoa1, Apoa2, Apoe, Arf4, Arg1, Asgr2, Tat, Atp1b1, Atp5po, Atp6v0b, Atp6v1h,
Baat, Bri3, Bsg, C9, Cavin3, Cd302, Cd63, Cdc42ep4, Cideb, Cisd1, Clic2, Cmbl, Cnppd1, Copb2, Cops9, Cox14, Cpt1a, Creg1, Crem, Cth, Ctsl, Cyb5a, Cyp17a1, Cyp1a2, Cyp2a2,
Cyp2c11, Cyp2c22, Cyp3a18, Cyp7a1, Ddx1, Ddx27, Degs1, Depp1, Desi2, Dhrs1, Dmac1, Uox, Dpyd, Dpys, Dram2, Eef1b2, Eif2s1, Eif2s2, Eif3g, Eif4a1, Eif4g2, Emc3, Ephx1, Ephx2, Erlin1,
Esd, F5, Fasn, Fcf1, Fcna, Fem1b, Fmo1, Fmo5, Gadd45gip1, Gamt, Gars1, Gck, Gclc, Gda, Gdi2, Gk, Gldc, Glyatl2, Gnpnat1, Gsta2, Gstm1, Gsta3, Gstt1, Gys2, Hacl1, Hadh,
Hand1, Hcfc1r1, Hipk1, Hmgcr, Hpn, Hprt1, HSD3B, Hspa8, Hspe1, Icam1, Igfbp3, Il6r, Isyna1, Ivns1abp, Jagn1, Kat2b, Kdelr1, Kdelr2, Khk, Klf15, Klkb1, Lamp1, Lamtor1, LOC685548, Lrba,
Lrp1, Lrp11, Lsr, Lurap1l, Mag, Mal2, Manf, Marchf6, Mat1a, Mat2b, Mbl1, Mcee, Mfsd2a, Mgst1, Mpc1, Mpst, Mrpl9, Mrps16, Msmo1, Msrb1, Mtarc1, Myh9, Ndufb11, Ndufb8, Nedd4,
Nipsnap1, Nlgn2, Nptxr, Nr0b2, Nr1h4, Nr1i2, Nr3c1, Nupr1, Orm1, Pah, Pbld1, Pccb, Pdk1, Pecr, Pemt, Per1, Pex5, Pfdn1, Pfdn5, Pgam1, Pgap6, Pkdcc, Pklr, Pnrc2, Polg2,
Ppa1, Ppm1a, Ppp1r3c, Ppp4r3a, Prdx1, Prdx2, Prdx4, Proc, Prph, Psma1, Psmb10, Psmb7, Psmd13, Psmd3, Psme1, Psme4, Pts, Pxmp4, Rad23b, Rarres2, Rbp1, Rdh11, Retreg1, RGD1561181, RGD1563521,
RGD1564906, RGD1565157, Rmnd5a, Rnf139, Rpl10, Rpl10a, Rpl23, Rpl39, Rps10, Rps17, Rps19, Rps20, Rps3a, Sar1b, Sc5d, Sccpdh, Scoc, Sdf2l1, Sdhb, Sds, Sec11a, Selenof, Serp1, Serpina10, Serpina3c,
Serpina3m, Serpina3n, Slc10a1, Slc19a2, Slc22a1, Slc22a18, Slc22a7, Slc25a33, Slc2a2, Slc39a4, Sorbs2, Spp2, Srm, Srsf5, Stap2, Stbd1, Stmp1, Sult1a1, Sult1e1, Tbca, Tfrc, Tmed7, Tmem14c, Tmem176a, Tmem205,
Tmem223, Tmem256, Tmt1a, Tnfsf12, Tns1, Tob2, Tpt1, Trim28, Tsku, Tst, Txn1, Txndc15, Ubl4a, Ugdh, Ugp2, UGT1A6, Ugt2b15, Unc5a, Use1, Uso1, Usp2, Usp38, Usp5, Vkorc1, Vmp1,
Vps29, Wdr12, Xylb, Ythdf3, Ywhag, Zfp354a, Zfp36

Down-regulated or lower (317):
Fmo3, Lman1, Lias, Pex13, Bckdhb, Cbs, Ctsh, Rps5, Ssr3, Ca3, Fbxw5, Ddc, Psma4, Lipc, Slc38a3, Ghdc, Cept1, Upb1, Ei24, Ube2l6, Lypla2, Uqcrc2, Cdo1, Ctsd, Gbe1,
Cdip1, Aldh6a1, Ppp2r1b, Cebpa, Rpl35a, Slc26a8, Inhbe, Fzd5, Ssr2, P4hb, Uqcrh, Rnase4, Rbbp7, Vegfa, Clta, Glod4, Sparc, Smpd1, Pgrmc1, Pigr, Gucy1b2, Tm4sf4, Kank1, Faap24, Spop,
Sert1, Psmb3, Cyp51, Emc10, Retsat, Scp2, Stac3, Prodh2, Fah, Dus1l, Fth1, Magt1, Gjb1, Kynu, Atp5mf, Sdcbp, Cdc42, Fahd2a, Rbm8a, Id2, Hrg, Tsen34, Cib2, C3, Shmt2,
Mrpl11, Ldha, Stmn1, Tgoln2, Tmem50a, Rps11, Fetub, Glod5, Slc6a13, Rnaset2, Tmed2, Osgin1, LOC498277, Adi1, Popdc2, Rab29, Vdac2, Mgmt, Anp32a, Hnrnpm, Acads, Hmgn1, Nop10, Apcs, Mgat1,
Otc, Slc25a20, Vtn, Btf3, Dusp2, Tmem150a, Ceacam1, Tln2, Atp5mc3, Smad5, Fbxo9, Pitpnb, Adora3, Acox1, Enpp3, Slc27a2, Slc25a10, Tram1, Ces1c, Atp5f1d, Ndfip1, Atp5mc2, Chchd3, Cpb2, Selenow,
Ndufs6, Eif5, Slco1a1, Slc25a30, Gabarap, Plbd2, Rnf130, Pld2, Havcr1, Tspan12, Pttg1ip, Psmc2, Rab21, Rida, Nipsnap3a, Slco2b1, Fads1, Rab11b, Rack1, Nfe2l2, Aldh3a2, Atp5f1a, Mrpl17, Pdk2, Agt,
Cpt2, Perp, Mst1, Cyp2f4, Wbp1l, Comt, Ndufa3, Dnajc3, Echs1, Pcyt2, Csrp1, Mrps28, Vps51, Tmbim6, Acta2, Ndufv2, C1s, Capn15, Itm2c, Ftcd, Clu, Nfib, Akr1c3, Plau, Tspan31,
Smpdl3a, Rrp7a, Tsc22d1, Hsd17b6, As3mt, Lrpap1, Os9, Prpsap2, Txnip, Pxmp2, Napa, Asgr1, Rpl18, Hoga1, Babam1, Cp, Csad, Phb2, Kmo, Pnrc1, Pgrmc2, Clp1, Hao2, Ctsc, Manbal,
Tmed9, Pck1, Apoc1, Commd8, C1qa, Hypk, Hmga2, G6pc1, Cyp2e1, Mpp1, Got2, Lman2l, Rnpep, Adipor2, Atp5f1c, Nubp1, Tubb4b, Pdia3, Rpl6, Mif, Rps6, Sod2, Tsen15, Dstn, C13h1orf115,
Ang, Cxcl12, Pon2, Oaf, Bmp1, Macrod1, Mgat4b, Rps8, Mrps35, Adhfe1, Alb, Canx, Cr1l, Psmd2, Rab6a, Ndufb10, Psma5, Tollip, Pdia4, Acsl1, Zfp638, C2, Cpq, Lgals8, Ddx6,
Puf60, Pgk1, Hsd17b10, Snw1, Asic3, Nrep, Cad, Hsd17b2, Acadl, Ier2, Gckr, Plg, Dmgdh, Stat3, Kcna2, Atrn, Glul, Haao, Etfb, Dnase1l3, Hmgcs1, Mrfap1, Akap17a, Aadat, Fgb,
Hmgb1, Rpsa, Tacr1, Itih3, Cyp8b1, Acat1, Gc, Ccl6, Fabp7, Vdac3, C4bpb, Clec4f, Ttc1, Sypl1, Nherf1, Hspa5, Mtarc2, Pmpca, Pyroxd2, Zfp36l1, Crot, Anapc11, Akr1d1, Sec11c, Zfp469,
Gnmt, Lcat, Fbp1, Sigmar1, Crym, Vrk3, Decr1, Itih4, Ubqln1, Chpt1, Etf1, Grhpr, Sumo3, Hp, Acox2, Elp2, Pon1

Gene list: Amlodipine-0.2 mg/kg in Corn Oil-Rat-Liver-0.25d
